# LJP009 HEPG2 24H-GDC-0879-0.12

Organism: Homo sapiens
Source: Enrichr library LINCS L1000 Chem Pert
Set type: genes differentially expressed after treatment with a drug or compound
Resource: https://clue.io/

Up-regulated or higher (102):
AGR2, LAMB1, LRP10, TJP2, DUSP6, TEX10, AQP3, AREG, LMO2, TM4SF1, SFN, MMP7, TNC, HOPX, CRY1, TCIM, LPL, SRPX, TNFRSF10B, INPP1, HOMER1, PHLDA2, TFPI, GRB10, F2R,
PODXL, IL6R, ZBTB38, IL6ST, RPS11, KRT19, ICAM2, FOSL1, EPHA2, MEIS1, ELK3, MALL, DUSP5, KRT7, PLK2, TFPI2, IGFBP4, BMI1, LXN, NOS3, GLRX, HTATIP2, CCN2, LY75, CXCL8,
RHOF, CCN1, DKK1, GEM, APOBEC3B, ATP5MG, CLTB, ADGRG6, SOX4, PHLDA1, PLOD2, ITGA6, GPRC5A, PDLIM4, LAMC2, LCN2, DBN1, SMURF2, KRT10, TCF4, PAM, CAVIN2, DLC1, HMGA1, AASDHPPT,
EPCAM, LGALS8, ARL6IP5, CD58, TSPAN13, SNCA, CCR7, TOMM34, COL9A3, F2RL1, FOLR1, G0S2, MGP, RRAGD, EDN1, IER3, ANXA3, MT1E, RRP12, MT1F, LDHB, FHL2, COL4A5, BZW2, ATP5F1E,
EGR1, MCL1

Down-regulated or lower (78):
TRIB2, HMGCS2, PID1, AK4, FDFT1, S100A8, SCGB2A1, TNNT1, TFAP2A, GSTA1, NR2F6, SLC25A1, SERPINF1, DPYD, FZD5, SULF1, AKR1C2, UBE2L6, SCGB1D2, NDNF, ENAH, SEMA3C, HPN, ARL4C, GPRC5B,
SCD, EPHX1, ENPP2, FGFR3, CRLF1, TM9SF3, HMGCS1, HNMT, SHB, TOB1, SLC27A2, WNT5A, SNX7, ANPEP, RXRA, DUT, CPE, GLUL, PAPSS2, DHCR24, AZGP1, SRD5A1, CD99, EXT1, ACAT2,
TMEM176B, MTSS1, ZNF395, STAR, CASP1, ACAA2, CEBPA, MKNK1, GLUD1, IPO13, SYNC, PIGB, IDI1, SQLE, WDR7, RCBTB2, MSMO1, GCLC, CELSR2, SPON1, AKR1C3, HMOX1, NKX3-1, OLFM4, AKR1C1,
HLA-DRA, MME, SERINC5
